GSE73036 FatDiet Day5 Mm Chip Muscle
Homo sapiens, Enrichr library Diabetes Perturbations GEO 2022

Study: GSE73036
Set type: genes differentially expressed in disease samples or models against controls
Resource: https://appyters.maayanlab.cloud/#/Gene_Expression_T2D_Signatures

Up-regulated or higher (158):
CIDEA, ZIC1, ORM1, MEIS2, RGS2, ADIPOQ, CNTFR, GPR107, LPXN, ADIG, SLC25A25, SFXN1, SOWAHC, CD274, COX6A1, GBP3, GPR146, HACD2, CHCHD6, NAV2, DBH, SLC1A3, INSIG1, PYGL, MAP3K12,
AOC3, SH3KBP1, SLC35A4, DGAT1, ACAT2, RSAD2, PTOV1, CSAD, SLC36A2, PCK1, MPZL2, AK2, CCDC122, POLA1, SMYD5, ALDH9A1, TMEM120A, IFI27, USP8, SDE2, CEBPA, PFKFB3, GBP2, FABP5, MGST1,
ASNS, HNRNPH1, NRG4, KRT4, ADAP1, APOH, NMRK2, PPM1M, ATF4, ROBO1, GBP7, IDH3B, ACVR1C, GAPDHS, CCDC91, TNFSF10, PLIN2, HSPA5, TCN2, B3GALT2, FLCN, CFD, ACSM3, SMOX, CLCN5,
PRKAR2B, SLC25A1, CYP2E1, ELOVL6, KCNAB1, CD19, FAH, TNFAIP2, HSP90AA1, LGALS12, NSUN6, AACS, PNPLA2, UCP1, DIO2, NPNT, KIRREL3, G0S2, CIT, TMEM33, DPYD, SLC1A5, MAGEF1, TMEM45B, RHO,
ACP5, NLRC5, ACACA, SLC12A6, MGST2, TKT, ACTR3B, ENHO, CHST1, NPC2, THRSP, ABI1, DMD, ASPNAT, EFS, SOCS2, TSPO, SLC18A1, RSRP1, CDO1, PDE3B, HP, SLC15A5, BSCL2, CLMN,
CIDEC, FASN, IDE, GSTM1, RETN, EDN3, ANKEF1, ACLY, LIPE, HSD17B12, AGPAT2, IKBKB, PANK3, SLC7A4, POLE3, APOC1, PTGER3, COX8C, TLR5, FABP4, RBP4, HGH1, ANGPTL4, MRAP, PPP1R3B,
RANBP2, RPS6KA6, OTOP1, ATXN10, EHHADH, CDT1, RAC2, ERGIC1
